Gene list: BB-87-YF54_0.1uM
Species: Homo sapiens
Database: Harmonizome dataset NIBR DRUG-seq U2OS MoA Box Gene Expression Profiles
Description: Dose=0.1uM, 2-[(6-Methylpyridin-2-yl)carbamoyl]-4-(trifluoromethyl)benzoic acid (Novartis, 72947482)
Link: https://pubchem.ncbi.nlm.nih.gov/compound/72947482
Set type: drug perturbation
Association: gene-drug perturbation associations by differential expression of gene following drug perturbation
Measurement: gene expression by RNA-seq

Increased expression (4):
RBP1, KRT23, THOC6, MYL6

Decreased expression (1):
DAB2
